Gene set: GPX8
Organism: Homo sapiens
Source: Harmonizome dataset CM4AI KOLF21J CRISPRi Gene Perturbation Atlas
Set type: gene perturbation
Association: gene-gene perturbation associations by differential expression of gene A following perturbation of gene B
Measurement: gene expression by RNA-seq
glutathione peroxidase 8 (putative).  (NCBI Entrez Gene Database, 493869)

Increased expression (245):
IL22RA1, SLC23A3, RFPL3, NCKAP1L, PTGER3, PTGER1, TDRD6, MROH2B, LCN12, LCN10, SPNS2, MYOM3, MYOM2, SLC30A4, NCMAP, AKR1C2, RRAD, SLC25A45, PERM1, HBA1, KCNJ1, COL16A1, HSD3B7, SSMEM1, TTLL8,
NPIPA8, DSPP, PSD2, CD34, C16orf54, IRX1, LOXL4, NLRP6, STOML3, ADAM29, SDSL, PECAM1, SGCG, ZNF804B, CRYGB, HLA-DRB5, ATOH7, TAS2R10, AVP, PRDM12, HLA-DPA1, UBE2NL, C2orf78, ACY3, TTC36,
LOC124905976, SOHLH1, SCEL, FIMP1, FOXN4, PAPOLB, MYL10, ARL14EPL, MRPS35, LTF, GPR85, ALDOB, CCDC9B, FYB1, LOC124900192, SPMAP2L, SPMIP7, LOC114841035, IRF2-DT, SMIM35, CFAP276, CFAP206, SLURP2, EPOP, SAMD10,
CAPN8, PLVAP, GJA3, CD5, CSRP3, MYO7B, SLC6A2, SLC5A7, NPAP1, FGD2, LRRTM1, SLC22A11, ACOT1, PCDHA2, S100P, SLC9A3, TPTE, TFEC, TLR6, IL4, WNT11, TUBA3D, DTHD1, NKX2-2, BSND,
TEX35, CALHM1, HLA-DQA2, VWA7, KCNK9, KCNK3, LY96, FGR, EBF2, EPHA5, NPPA, PCDHGB5, C22orf15, NT5DC4, CABP7, FEZF2, CPO, KRT17, SAG, TTC16, DQX1, CALHM3, SULT2A1, SLC11A1, IL36R,
TRIM50, C2CD4A, MCCD1, GPR119, AQP8, C11orf97, C11orf91, MUC16, PLEKHN1, VWA3B, C6orf163, SLC22A24, DMRTB1, GPR61, LHX5, SERPINB2, OR56B1, APOL3, GCM2, OPTC, GALNT15, RTN4RL1, OTP, SMPD3, SMPD1,
DRC1, DMRTC1, FOXP3, LYZL1, KCTD19, FGF17, RNF222, HSPB2, LHX2, BCL2L15, PRSS54, PRSS57, OR13A1, MOS, PPEF2, GSC2, POTEI, PATE1, FUT5, LY6G6D, KLHDC8A, FNDC11, GRM7, BIN3, CACNA1I,
TYW2, OGG1, THY1, GOT2, PRMT7, TADA2B, HECTD1, UBA2, MSL1, CNTD1, TMEM186, PLCD1, U2AF1L4, LRRC58, CEBPD, RSRC2, STK10, GLRX2, AGGF1, KLRG2, RBP2, DUSP6, PTPRQ, MDGA1, ZNF664,
SMIM11, ZNF182, GLMP, GOLGA6A, BRME1, HEG1, ATP5PB, PRCP, PLK4, NUP210L, TNFRSF1A, GALNT2, AK5, CHRNB1, OPHN1, CXCL5, FAM120A, MGST2, XRN2, POLK, ETF1, KCNJ12, ZNF222, FMO1, POM121L2,
NIPSNAP3B, TEX12, PON1, SRRM5, SERPINI2, KCNH3, GFY, KPNA7, CNTN5, TIMM23B, GNGT2, TAF1C, ITCH, WDR54, AK9, WNT2B, GOLPH3L, PRKACA, SKIL, MTHFD1L

Decreased expression (127):
- BMP5 (bone morphogenetic protein 5)
- LIX1 (limb and CNS expressed 1)
- MROH5 (maestro heat like repeat family member 5 (gene/pseudogene))
- IL12A (interleukin 12A)
- GABRA4 (gamma-aminobutyric acid type A receptor subunit alpha4)
- FCMR (Fc mu receptor)
- GFI1B (growth factor independent 1B transcriptional repressor)
- SRRM3 (serine/arginine repetitive matrix 3)
- DNAJB13 (DnaJ heat shock protein family (Hsp40) member B13)
- ARHGAP9 (Rho GTPase activating protein 9)
- HAPLN2 (hyaluronan and proteoglycan link protein 2)
- VTCN1 (V-set domain containing T cell activation inhibitor 1)
- TAS2R19 (taste 2 receptor member 19)
- PSCA (prostate stem cell antigen)
- GPR78 (G protein-coupled receptor 78)
- RGL4 (ral guanine nucleotide dissociation stimulator like 4)
- TMEM213 (transmembrane protein 213)
- LTB (lymphotoxin beta)
- BPIFC (BPI fold containing family C)
- LEP (leptin)
- APLN (apelin)
- MYZAP (myocardial zonula adherens protein)
- OSR2 (odd-skipped related transciption factor 2)
- LSMEM1 (leucine rich single-pass membrane protein 1)
- SLC22A31 (solute carrier family 22 member 31)
- PARP9 (poly(ADP-ribose) polymerase family member 9)
- ARSI (arylsulfatase family member I)
- KCTD18 (potassium channel tetramerization domain containing 18)
- SLA (Src like adaptor)
- ZNF98 (zinc finger protein 98)
- LOC124906010 (uncharacterized LOC124906010)
- TMT1B (thiol methyltransferase 1B)
- COL9A2 (collagen type IX alpha 2 chain)
- SPACA9 (sperm acrosome associated 9)
- PDZD9 (PDZ domain containing 9)
- LDB3 (LIM domain binding 3)
- ADGRE3 (adhesion G protein-coupled receptor E3)
- ACTG2 (actin gamma 2, smooth muscle)
- SPINK9 (serine peptidase inhibitor Kazal type 9)
- HUS1B (HUS1 checkpoint clamp component B)
- MICALL2 (MICAL like 2)
- GPX8 (glutathione peroxidase 8 (putative))
- ABHD5 (abhydrolase domain containing 5, lysophosphatidic acid acyltransferase)
- NME1 (NME/NM23 nucleoside diphosphate kinase 1)
- GALNT17 (polypeptide N-acetylgalactosaminyltransferase 17)
- ZFP91 (ZFP91 zinc finger protein, atypical E3 ubiquitin ligase)
- PLEKHA6 (pleckstrin homology domain containing A6)
- CSTF2 (cleavage stimulation factor subunit 2)
- KTI12 (KTI12 chromatin associated homolog)
- TGFBRAP1 (transforming growth factor beta receptor associated protein 1)
- OSTF1 (osteoclast stimulating factor 1)
- WRAP53 (WD repeat containing antisense to TP53)
- ANKZF1 (ankyrin repeat and zinc finger peptidyl tRNA hydrolase 1)
- ANK2 (ankyrin 2)
- SGIP1 (SH3GL interacting endocytic adaptor 1)
- CPLX1 (complexin 1)
- PDE6D (phosphodiesterase 6D)
- DNAJC28 (DnaJ heat shock protein family (Hsp40) member C28)
- SNPH (syntaphilin)
- CRIP1 (cysteine rich protein 1)
- DENND6B (DENN domain containing 6B)
- HSD11B1 (hydroxysteroid 11-beta dehydrogenase 1)
- GPBP1 (GC-rich promoter binding protein 1)
- PRDM2 (PR/SET domain 2)
- GJB7 (gap junction protein beta 7)
- C1D (C1D nuclear receptor corepressor)
- STYX (serine/threonine/tyrosine interacting protein)
- POU2F1 (POU class 2 homeobox 1)
- NGF (nerve growth factor)
- CRLF2 (cytokine receptor like factor 2)
- HSD17B1 (hydroxysteroid 17-beta dehydrogenase 1)
- GPR162 (G protein-coupled receptor 162)
- ADAMTS4 (ADAM metallopeptidase with thrombospondin type 1 motif 4)
- NTSR1 (neurotensin receptor 1)
- STOML1 (stomatin like 1)
- CYP26A1 (cytochrome P450 family 26 subfamily A member 1)
- BEST2 (bestrophin 2)
- SEC61B (SEC61 translocon subunit beta)
- SLC44A3 (solute carrier family 44 member 3)
- ETV3 (ETS variant transcription factor 3)
- SFT2D3 (SFT2 domain containing 3)
- COL8A2 (collagen type VIII alpha 2 chain)
- ALK (ALK receptor tyrosine kinase)
- IQSEC1 (IQ motif and Sec7 domain ArfGEF 1)
- BCDIN3D (BCDIN3 domain containing RNA methyltransferase)
- PFKFB4 (6-phosphofructo-2-kinase/fructose-2,6-biphosphatase 4)
- TMEFF2 (transmembrane protein with EGF like and two follistatin like domains 2)
- HLA-DMB (major histocompatibility complex, class II, DM beta)
- ATXN7L2 (ataxin 7 like 2)
- RNF2 (ring finger protein 2)
- LAMA4 (laminin subunit alpha 4)
- AP1S2 (adaptor related protein complex 1 subunit sigma 2)
- GHRHR (growth hormone releasing hormone receptor)
- BAG6 (BAG cochaperone 6)
- EMP3 (epithelial membrane protein 3 (MAM blood group))
- ZSWIM7 (zinc finger SWIM-type containing 7)
- ASPH (aspartate beta-hydroxylase)
- SWI5 (SWI5 homologous recombination repair protein)
- LLGL2 (LLGL scribble cell polarity complex component 2)
- SCN4B (sodium voltage-gated channel beta subunit 4)
- P2RY1 (purinergic receptor P2Y1)
- ORC4 (origin recognition complex subunit 4)
- ZFAND2A (zinc finger AN1-type containing 2A)
- SPMIP6 (sperm microtubule inner protein 6)
- HSDL2 (hydroxysteroid dehydrogenase like 2)
- ADAMTS15 (ADAM metallopeptidase with thrombospondin type 1 motif 15)
- STAG2 (STAG2 cohesin complex component)
- TNFSF11 (TNF superfamily member 11)
- PFDN5 (prefoldin subunit 5)
- ARHGAP45 (Rho GTPase activating protein 45)
- AEBP2 (AE binding protein 2)
- MPHOSPH9 (M-phase phosphoprotein 9)
- CUBN (cubilin)
- CAMKV (CaM kinase like vesicle associated)
- SNRPE (small nuclear ribonucleoprotein polypeptide E)
- L3MBTL3 (L3MBTL histone methyl-lysine binding protein 3)
- WNT3 (Wnt family member 3)
- MYLK3 (myosin light chain kinase 3)
- GRSF1 (G-rich RNA sequence binding factor 1)
- ENOX2 (ecto-NOX disulfide-thiol exchanger 2)
- ITGA2B (integrin subunit alpha 2b)
- SLCO4C1 (solute carrier organic anion transporter family member 4C1)
- UBE2L3 (ubiquitin conjugating enzyme E2 L3)
- CR1L (complement C3b/C4b receptor 1 like)
- ADGRV1 (adhesion G protein-coupled receptor V1)
- CDK5R1 (cyclin dependent kinase 5 regulatory subunit 1)
- PDCD6 (programmed cell death 6)
